Organism: Homo sapiens
Source: Harmonizome dataset LINCS L1000 CMAP Signatures of Differentially Expressed Genes for Small Molecules
Set type: small molecule perturbation
Association: gene-small molecule associations by differential expression of gene following small molecule perturbation
Measurement: gene expression by L1000 assay

Increased expression (77):
- HSPB8 (heat shock protein family B (small) member 8)
- AKR1C2 (aldo-keto reductase family 1 member C2)
- FOS (Fos proto-oncogene, AP-1 transcription factor subunit)
- ME1 (malic enzyme 1)
- DCK (deoxycytidine kinase)
- TFPI (tissue factor pathway inhibitor)
- VCAM1 (vascular cell adhesion molecule 1)
- CTSZ (cathepsin Z)
- KLHL21 (kelch like family member 21)
- SEL1L3 (SEL1L family member 3)
- EMC3 (ER membrane protein complex subunit 3)
- CILP (cartilage intermediate layer protein)
- SQSTM1 (sequestosome 1)
- HSPA6 (heat shock protein family A (Hsp70) member 6)
- 1060P11.3
- S100P (S100 calcium binding protein P)
- CXCL8 (C-X-C motif chemokine ligand 8)
- TNFAIP2 (TNF alpha induced protein 2)
- CCK (cholecystokinin)
- RPS4Y1 (ribosomal protein S4 Y-linked 1)
- NME5 (NME/NM23 family member 5)
- ID4 (inhibitor of DNA binding 4)
- FGFR3 (fibroblast growth factor receptor 3)
- AKR1C1 (aldo-keto reductase family 1 member C1)
- GCH1 (GTP cyclohydrolase 1)
- CHI3L1 (chitinase 3 like 1)
- DHRS2 (dehydrogenase/reductase 2)
- ALDH3A1 (aldehyde dehydrogenase 3 family member A1)
- HMOX1 (heme oxygenase 1)
- SH3BGR (SH3 domain binding glutamate rich protein)
- GCLM (glutamate-cysteine ligase modifier subunit)
- LGALS8 (galectin 8)
- COMT (catechol-O-methyltransferase)
- POLE3 (DNA polymerase epsilon 3, accessory subunit)
- CCN5 (cellular communication network factor 5)
- FN1 (fibronectin 1)
- TXNRD1 (thioredoxin reductase 1)
- PDLIM5 (PDZ and LIM domain 5)
- CLEC3B (C-type lectin domain family 3 member B)
- KYNU (kynureninase)
- MYBPC1 (myosin binding protein C1)
- COMP (cartilage oligomeric matrix protein)
- GCLC (glutamate-cysteine ligase catalytic subunit)
- IFNGR1 (interferon gamma receptor 1)
- HOPX (HOP homeobox)
- AKR1C3 (aldo-keto reductase family 1 member C3)
- PROM1 (prominin 1)
- IL7R (interleukin 7 receptor)
- TMEM47 (transmembrane protein 47)
- SLC15A2 (solute carrier family 15 member 2)
- PSMB10 (proteasome 20S subunit beta 10)
- TNFAIP6 (TNF alpha induced protein 6)
- SPINK2 (serine peptidase inhibitor Kazal type 2)
- IFI44L (interferon induced protein 44 like)
- COL10A1 (collagen type X alpha 1 chain)
- MMP7 (matrix metallopeptidase 7)
- PTN (pleiotrophin)
- THBS4 (thrombospondin 4)
- ABCB6 (ATP binding cassette subfamily B member 6 (LAN blood group))
- CDC42 (cell division cycle 42)
- CD52 (CD52 molecule)
- SLC7A11 (solute carrier family 7 member 11)
- BNIP3L (BCL2 interacting protein 3 like)
- ABHD4 (abhydrolase domain containing 4, N-acyl phospholipase B)
- NQO1 (NAD(P)H quinone dehydrogenase 1)
- F5 (coagulation factor V)
- GLUL (glutamate-ammonia ligase)
- PIR (pirin)
- PEG3 (paternally expressed 3)
- PRPF4 (pre-mRNA splicing tri-snRNP complex factor PRPF4)
- CD58 (CD58 molecule)
- GOLGA8A (golgin A8 family member A)
- C6orf62 (chromosome 6 open reading frame 62)
- CEBPB (CCAAT enhancer binding protein beta)
- MSX1 (msh homeobox 1)
- NNMT (nicotinamide N-methyltransferase)
- LRIF1 (ligand dependent nuclear receptor interacting factor 1)

Decreased expression (44):
- CADM1 (cell adhesion molecule 1)
- INHBB (inhibin subunit beta B)
- ZFP36L2 (ZFP36 like 2 zinc finger CCCH-type)
- USP22 (ubiquitin specific peptidase 22)
- LAMC2 (laminin subunit gamma 2)
- MSN (moesin)
- IGL (immunoglobulin lambda locus)
- NLGN4X (neuroligin 4 X-linked)
- PGAP3 (post-GPI attachment to proteins phospholipase 3)
- MSRA (methionine sulfoxide reductase A)
- XIST (X inactive specific transcript)
- COL6A1 (collagen type VI alpha 1 chain)
- KLK11 (kallikrein related peptidase 11)
- CEACAM6 (CEA cell adhesion molecule 6)
- CAV1 (caveolin 1)
- CPM (carboxypeptidase M)
- DUSP4 (dual specificity phosphatase 4)
- SPRY1 (sprouty RTK signaling antagonist 1)
- ITGA6 (integrin subunit alpha 6)
- AIM2 (absent in melanoma 2)
- IFITM3 (interferon induced transmembrane protein 3)
- CTSH (cathepsin H)
- ANXA3 (annexin A3)
- EFEMP1 (EGF-like fibulin extracellular matrix protein 1)
- CDH3 (cadherin 3)
- RGS4 (regulator of G protein signaling 4)
- KCNK1 (potassium two pore domain channel subfamily K member 1)
- CAV2 (caveolin 2)
- IGFBP5 (insulin like growth factor binding protein 5)
- TXNIP (thioredoxin interacting protein)
- SCRN1 (secernin 1)
- HMGA2 (high mobility group AT-hook 2)
- POU2AF1 (POU class 2 homeobox associating factor 1)
- PXDN (peroxidasin)
- CD40 (CD40 molecule)
- IFT57 (intraflagellar transport 57)
- PEG10 (paternally expressed 10)
- IGHM (immunoglobulin heavy constant mu)
- NT5DC2 (5'-nucleotidase domain containing 2)
- PER1 (period circadian regulator 1)
- PCK1 (phosphoenolpyruvate carboxykinase 1)
- CAPN2 (calpain 2)
- GRB7 (growth factor receptor bound protein 7)
- EPB41L4B (erythrocyte membrane protein band 4.1 like 4B)

Set: BRD-K64634304_Retinoic acid_HCT116_6.0_h_40.0_um
